# Nitrendipine-1100 mg/kg in Corn Oil-Rat-Heart-3d

Organism: Rattus norvegicus
Source: Enrichr library DrugMatrix
Set type: genes differentially expressed in rat or human cells and tissues after a compound
Resource: https://ntp.niehs.nih.gov/drugmatrix/

Up-regulated or higher (289):
Acaa2 Adgre5 Adora3 Alas1 Aldh6a1 Amfr Anapc5 Anxa1 Anxa2 Ap1s2 Apobec1 Apoe Arf4 Arl8b Atp2b1 Atp5mf Atp5po Bag3 Banf1 Baz1b Bhlhe41 Bri3 Bsg Bzw2 C10h17orf58
C1qa C1qb C1qc Ca3 Canx Carhsp1 Cav1 Cavin1 Ccdc80 Ccl2 Ccl6 Ccni Ccnt2 Cd36 Cd48 Cd63 Cd74 Cfl1 Chchd3 Ckm Cldnd1 Clic2 Clu Col4a1 Col6a1
Cpt1b Creg1 Cryab Cs Csrp1 Csrp3 Ctbs Ctsh Ctss Cxxc5 Cyp51 Dcn Ddx27 Decr1 Dennd5a Desi2 Dnlz Dram2 Dynll1 Ehd4 Eif3h Eif4a1 Eif5 Emc3 Esd
Etfb Fabp4 Fam162a Fbh1 Fbxw5 Fcgrt Fgl2 Fkbp1a Fxyd2 Gabarap Gadd45a Gda Gdi2 Glod5 Glrx3 Glul Gpnmb Gpr21 Grpel1 Gzf1 Hadhb Herpud1 Hipk1 Hmga2 Hmgn1
Hmox1 Hprt1 Hspa8 Hspb8 Hspe1 Htra3 Id3 Igfbp6 Ipo7 Irf2bpl Irf7 Itm2c Ivd Ivns1abp Jade1 Kcnj8 Kcnk3 Kdelr1 Kdelr2 Kmt2b Lamb1 Lamp1 Lamp2 Lamtor2 Laptm4b
Ldhal1 Ldhb Lgals3 Lhfpl6 LOC690109 Lsp1 Ltap1 Lum Lyz2 Maf1 Map3k12 Mgp Mrpl18 Mrpl42 Mtdh Mtus1 Mxd4 Napa Ndufa5 Ndufs2 Ndufs6 Ndufv2 Nedd4 Nfe2l2 Nfib
Nlgn2 Nme2 Nnt Nomo1 Nop53 Npc2 Npm1 Nudt16l1 Nudt4 Nupr1 Obscn Oxr1 Pabir1 Park7 Pbld1 Pcolce Pde4dip Pdk1 Pdp1 Pecr Penk Perp Pfdn5 Pgrmc2 Pln
Pmp22 Pnrc2 Podxl Ppm1a Ppp2ca Prcc Prdx1 Prdx2 Prkar1a Prodh1 Psma4 Psmb4 Psmd11 Ptgr1 Ptp4a3 Pts Qki Rab6a Rack1 Rela Retreg1 Retsat RGD1561181 RGD1563521 RGD1564906
Rgs5 Rhot1 Rnase4 Rnasek Rnaset2 Rock2 Rpl10 Rpl10a Rpl12 Rpl23 Rpl29 Rpl32 Rpl35a Rpl39 Rpl6 Rps19 Rps20 Rps3a Rps5 Rps6 Rpsa Rrad RT1-Da RT1-DMb S100a4
Scn1b Scn7a Scp2 Sdcbp Sdf4 Selenof Selenop Serping1 Sert1 Sesn1 Sgcb Slc25a4 Slc40a1 Slc4a1ap Slc6a8 Sln Smad5 Snrpb Snrpel1 Son Stat3 Stn1 Sulf2 Tacr1 Tagln2
Tbca Thap3 Timp2 Tm9sf2 Tmed2 Tmed9 Tmem50a Tmem82 Tmod1 Tns1 Tpd52l1 Tpm1 Tpm2 Tpm4 Tppp3 Tprg1l Tpt1 Tram1 Trex1 Trim72 Tspan12 Ttc13 Ttc7b Tuba1b Txndc12
Tyrobp Ube2b Ube2g2 Ugp2 Uqcrh Vegfa Vim Vps51 Wbp1l Wbp2 Ybx1 Ybx3 Ypel3 Zfp36l1

Down-regulated or lower (311):
Septin2, Mrpl45, Ptpa, Dpm2, Klc1, Acadl, Suclg1, Mcee, Ccnd2, C1qbp, Egln1, Sh3bgr, Plxnd1, Ndufb5, Pgk1, Cox10, Uqcrc2, Cyp4b1, Tfrc, Alkbh3, Atf3, Mrps25, Atp5mc1, Cand1, Fitm1,
Mrps35, Mrpl28, H1f0, Srrm2, Atp5mc3, Tmem14c, Ywhah, Slc4a3, Eln, Gask1b, Itgb1, Mims1, Cisd3, Eci3, Ldb3, Plk2, Pklr, Adamts1, Mlip, Trak2, LOC685548, Cox18, Ppa1, Macrod1, Atp5f1d,
Hbs1l, Ppp1cb, Ndufa3, Nrep, Slc38a2, Gbe1, Timm17a, Ctbp1, Ei24, Cox6a2, Sypl1, Itgb1bp2, Sorbs2, Psmb3, Ibsp, Gfm1, Adsl, Wdr83os, Sugp2, Rhobtb2, Akr1b1, Zeb1, Atp5pb, Csde1, Mrfap1,
Phpt1, Bola3, Popdc2, Txnip, Atp1b1, Mrps18b, Cox7b, Tln1, Mgat3, Swi5, Psmb7, Dynlt3, Agrn, Casq2, Mmp15, Sorbs1, Slc25a3, Fhl2, Depp1, Ntmt1, Pdlim3, Col5a3, Ccdc141, Acta1, G3bp2,
Rtl8a, Ehd2, Rbpms2, Puf60, Cand2, Hmgb2, Ngdn, Acadvl, Dusp3, Sdhb, Coq7, Pfdn1, Doc2g, Anxa5, Micos10, Ccn2, Lgals1, Myl3, Wdr1, Aqp7, C18h18orf32, Cavin2, Arl6ip5, Rmnd5a, Nap1l4,
Klf4, Sdhd, Ahdc1, Mrps9, Dhrs11, Aifm1, Hspb3, Mfn1, Thada, C20h6orf136, Bckdhb, Tnfsf12, Jun, Hdac5, Cops4, Rab3a, Tcp1, Rnpep, Ammecr1l, Psmc2, Pmvk, Coa5, Timm21, Cdc42, Sms,
Mrps33, Popdc1, Tsen15, Hadh, Sparcl1, Use1, Rps8, RGD1561117, Mrpl41, Dst, Timm10, Hltf, Phldb1, S100a16, Dock9, Ppif, Hspb6, Tmem65, Ndufb10, Emc2, Mpc1, Dot1l, Fblim1, Uqcc2, Usp28,
Gadd45gip1, Ube2j2, Mfn2, Mpp1, Hhatl, Sike1, Alas2, Inha, Pccb, Dlat, Ciapin1, Mrpl17, Lrpprc, Timm23, Ndufaf8, Plec, Oxa1l, Sec31a, Mrps24, Sparc, Tmem50b, Tmcc2, Gstp1, Gnb1, Psmd2,
Xirp1, Fhl1, Lypla2, Ola1, Snrnp27, Ramp2, Fth1, Rpl21, Plpp3, Ldha, Folr1, LOC120101643, Akt1, Hnrnpk, Igfbp5, Mrps23, Actn2, Psmd3, Pfkm, Btg2, Rufy1, Mylk3, Immt, Fads3, Acy1,
Adamtsl4, Cavin3, Ddit4l, Selenow, Myh11, Msrb1, Ndufb7, Vdac2, Prph, Dab2ip, Ccng1, Abra, Hopx, Cul3, Dnajc15, Pmm2, Ttyh3, Rere, Rraga, Arhgap18, Apln, Pdk4, Sumo3, Cox5a, Sod1,
Babam2, Bmal1, Rasl10b, Phospho1, Hmgn3, Lmod2, Clpx, Aoc3, Stmn1, Wsb2, Cycs, Arid2, Tmem134, Hcfc1r1, Lynx1, Nedd8, Mrps7, Pla2g5, Usp5, Dsp, Eef2, Pdss2, Samm50, Hk1, Ndufs7,
Acadm, Cox17, Akr1a1, Pacsin2, Tmem38a, Tsc22d4, Mdh2, Calm3, Kgd4, Cdc5l, Mdfic, Ube2z, Ppp1r14c, Hip1r, Wdr13, Slc12a7, Pdk2, Myadm, Asic3, Plcg1, Ttn, Crat, Sema6d, Pgap6, Fos,
Tmem41a, Kti12, Smyd2, Zfp36, Pcsk6, Ndufb8, Sod2, Atp5f1a, Mrps16, Ptgr2, G0s2
